Organism: Homo sapiens
Source: Harmonizome dataset LINCS L1000 CMAP CRISPR Knockout Consensus Signatures
Set type: gene perturbation
Association: gene-gene associations by differential expression of gene A following perturbation of gene B
Measurement: gene expression by L1000 assay

Increased expression (250):
CSTA S100P FXYD3 JCHAIN SPINT2 SDC1 MSMB EIF5A LITAF CAMK2N1 TACSTD2 KRT13 ADIRF AKR1B10 HPGD MDFIC ANXA1 RNF167 KRT5 MMP12 GPX2 CDH1 PAK1 IL2RG RRS1
GPRC5A ALCAM KRT6A NEBL NQO1 RALB CEACAM7 FERMT1 ID1 CA2 APOBEC3G CAPG CCL5 TFF1 NTS COG7 KRT19 SORD CEACAM5 WFDC2 CTSS HLA-DRA SLC16A1 CEACAM6 PALLD
CTSH SPRR3 CST7 ACP5 CEP15 CLCA4 PRPF4 HBB CES1 NFATC3 RHOB FGFR3 LGALS13 CDK14 GJA1 CD74 KRT17 CD9 PIP4K2C KRT18 NKG7 DUOX2 MUC5AC ID4 CPA3
TSPAN1 TUBB2A SPRR1B TP63 CSGALNACT1 NHERF1 CARMIL1 COCH CD59 NTRK2 TRIM16 ALDOA RFC5 GCLC SPDEF GZMA DCXR S100A2 KCNN4 CD48 GZMK ALDH3A1 LTF EAPP SLC15A2
GPM6B PYGB CCK LYZ CRYM PRF1 RPA2 FAM171A1 GLOD4 BEX1 GALNT12 EZR SCNN1A DHRS9 AQP3 CORO1C CYP26A1 RAB25 DAZAP2 HSD11B2 LCK CD3E AOC1 HLA-DRB1 ALDH5A1
SYT1 WNT5A PTCH1 PSCA GCA CD2 PTGES CD40 ITM2C DHRS3 KRT7 PSMB9 WFDC1 SLC6A8 CD177 ANXA2P2 ETHE1 LPAR6 RAB38 SCGB1A1 CD8A SLC14A1 LGALS3 TXNDC9 METRN
TARP POLR2I KRT8 ALDH3A2 ANG KRT6B SPRR1A CETN2 NMB FCER1A TAGLN2 WIF1 SEMA4A PSMB3 MUC5B HOPX GPI PI3 PLAU PTGER4 COTL1 RPS5 LY6D PIP5K1B CLDND1
CAPNS1 ARNT2 PPARG IL2RB MS4A1 NUDT21 PLPBP PYCARD FGFBP1 TMEM14A ST3GAL5 KYNU FLNA TAF12 QPCT PADI2 DHCR24 TADA2A STEAP1 CCNA1 SPINK5 ADORA2B MLPH C1QBP PLEK2
CSRP3 RNASE6 ADI1 SPOCK2 SLC47A1 NANS BLNK MT1F SDHAF3 TSPAN31 EMP2 ME2 SMS YWHAH CNN2 IL27RA LCP1 CLTB VOPP1 GSTO1 ELF3 AP1M2 PLS3 MAT2B CYB5B
S100A7 RRBP1 BCL7C ATG5 TRMT2B ACOT7 LCP2 GLUD1 CTNNB1 CXCR4 ALOX5AP ANXA2 STX8 PEX2 PLGRKT RPA3 IRF6 CD38 MAL AGA GUCY2C SLAMF7 SERPINA1 MSH2 ACP3

Decreased expression (250):
HSPA1A, WDR7, CHAC1, PEG10, REEP1, SSBP2, PROM1, NOTCH2NLA, NUSAP1, PXDN, XIC, GAS1, WT1, GNAS, PDLIM5, KLHL41, RGS5, GATA6, DEGS1, ZNF586, FN1, NEAT1, ERG, NUDT9, DYNLL1,
PTP4A3, GNG11, NBPF10, SOX11, OXTR, SGCE, ANKRD11, JMJD6, RTN2, RAMP1, DEPTOR, ELK3, KLC1, WSB1, ASS1, ZNF160, TYMS, ARID4A, TNNI1, ADGRF5, MAMLD1, GOLGA8A, APOB, HOXC6, NNMT,
FILIP1L, ENPP1, NAV3, ENTPD4, CKM, MX1, NECTIN3, LSM5, ADAMTS1, ANPEP, RFTN1, MYH3, PDGFC, LRIG1, SCG5, LAMB1, SMPX, ZBTB20, TNFRSF10B, MAP7, DAPK1, MFAP5, ZBTB16, PODXL, TFPI2,
MYL1, PDZD2, SCGB2A2, LIPG, OXA1L, DLK1, CACNA1D, SLC1A1, PDE4DIP, PTPN13, TTR, FXR1, ATP1B1, APOLD1, MEIS1, HNRNPDL, TNNI2, GPR161, SYCP2, BTF3P11, CDR2L, PNN, GREM1, KANK1, SPRY1,
IFI44L, LOX, CDV3, RFX5, SETD5, RGL1, WASL, TACC3, FLNC, PENK, DOCK9, LAMC1, FOXJ3, BST2, HMOX1, PPP1R14B, SPRY4, PAEP, SLC24A3, CLCN4, ZNF83, ZFHX4, HNRNPA1, SLC25A6, NRCAM,
RRAGA, XAF1, SPON2, MRPS30, AMIGO2, PELI1, RHOBTB3, ADAMTS3, MYC, CLGN, GAL, CD163, ACTC1, AMOTL2, SCGB1D2, PCLAF, AGTR1, ENPEP, GUCY1A1, NPY, SLC1A3, MYL11, NARS1, HMGB2, RAPGEF5,
IP6K2, IFIT1, KLK5, CHI3L1, PLAAT3, PRRC2C, KLHDC10, HAUS2, FBXW12, ATP2A2, SAMD4A, PDE10A, IER5, TNNT1, KIF5B, CUX1, CCNL2, ANGPT2, BRD2, PFKM, MPPED2, ATXN7, SYNM, ATP8B1, TNNC2,
PTN, CAND2, KCND3, RBFOX2, MBL2, NXN, PLK2, PCGF3, KMT5B, QPRT, ZBTB10, EFNB2, SUCO, SMAD7, ZFPM2, GPX7, MEIS2, KBTBD2, ITSN2, CHD9, GNA11, KHDRBS3, RYBP, TMCC1, ARMCX3,
GABRE, ZWINT, EBLN2, LAMA5, DES, ZC3H11A, AHSG, EPYC, PLXND1, RBPMS, ZCCHC8, MTUS1, FRY, DCN, OTUD4, TSPAN12, TIMM17B, TMSB15A, SLC2A6, ENO3, ARID5B, HAND2-AS1, CXCL2, UPF3A, ADGRA3,
REC8, SLC38A1, MGLL, SLC75A1, MYOZ2, CDKN2C, RUFY2, ZNF281, DKFZP586I1420, RNPS1, ZEB1, HSPB8, SETBP1, APOA1, REG1A, MYLK, MTRR, VPS28, CHRNA1, KCTD12, MAOB, MSRB2, OSBPL1A, SLCO3A1, GAS6

Gene list: LRCH4
leucine-rich repeats and calponin homology (CH) domain containing 4. This gene encodes a protein that contains leucine-rich repeats (LRR) at its amino terminus and that is known to be involved in ligand binding. The carboxyl terminus may act as a membrane anchor. Identified structural elements suggest that the encoded protein resembles a receptor. [provided by RefSeq, Jul 2008] (NCBI Entrez Gene Database, 4034)
Link: https://ncbi.nlm.nih.gov/gene/4034
